Set: LJP006 SKBR3 24H-HG-6-64-01-3.33
Species: Homo sapiens
Database: Enrichr library LINCS L1000 Chem Pert
Set type: genes differentially expressed after treatment with a drug or compound
Resource: https://clue.io/

Up-regulated or higher (62):
S100P, PHGDH, PYCR1, BACE2, S100A14, CREB3L1, DRAM1, IFITM2, FAS, DDIT4, PPP1R3C, STK10, CYTIP, CTSL, SPON2, ID2, CSTA, PYGL, CXCL12, APBB2, NUCB2, SUSD4, VCAN, PTPN13, AGTR1,
GATM, MFAP5, OLFML3, TBC1D9, PSAT1, CEACAM6, TPD52L1, SLC39A8, MXRA5, CRISP3, PCK2, CD69, FCGBP, TRIB3, DKK1, LY6D, IFITM1, EIF4B, COL11A1, ADGRG6, HSPA2, PXMP2, ESR1, QPRT, MTSS1,
TRAF5, CKAP4, XIST, MUC5B, ALDH2, ASNS, CBS, TST, MGLL, MYO1B, REEP5, IGFBP2

Down-regulated or lower (75):
ATF3 BMP2 C6orf62 CCL19 CCL2 CCL21 CCN1 CCNB1 CCNB2 CEP55 CHMP4A CHN1 CKB CXCL8 DDX10 DEPP1 DPYSL3 E2F2 EGFR FHL2 FUCA1 GAL GCLM GEM GLIPR1
GNAS HLA-B HLA-E HLA-F HLA-G HOXA5 HSPB1 ID1 IGF2BP3 IL7R KIF20A KRT17 LDHB LGR5 LOXL2 MARCKSL1 MEF2C MELK MICAL2 MMP12 MYLK NEFH NFKBIA NR2F1 PARP2
PBK PDGFD PLK1 PLOD2 PMP22 PSMB8 RCAN1 RELB RGS13 SERPINE1 SLC16A3 SLC39A14 SPP1 TAP1 TFPI TGFBI TP63 TPM1 TPSAB1 TPSB2 TUBB4B UBE2S WNT5A ZBTB16 ZWINT
